GSE233679 12 V 4 NICOTINAMIDE HUMAN
Homo sapiens, Enrichr library RummaGEO DrugPerturbations 2025

Study: GSE233679
Set type: genes differentially expressed after treatment with a drug or compound
Resource: https://rummageo.com/

Up-regulated or higher (645):
ABCA3, ABCC1, ABCC9, ABLIM1, ABLIM3, ACBD6, ACD, ACE, ACKR3, ACTG2, ACVRL1, ADA2, ADAM23, ADAMTS18, ADAMTS2, ADAMTS9, ADAMTSL1, ADGRF5, ADGRG1, ADPRHL1, ADSS2, AFAP1L1, AFF3, AHR, AHRR,
AK5, ALDH1A1, ALDH2, AMOTL1, ANAPC13, ANGPT2, ANK1, ANKH, ANKRD13A, ANKRD28, ANKS1A, ANO1, AP1S2, AP3M2, APBA1, APBA2, APLN, APOL3, APP, APPL2, AREG, ARHGAP27, ARHGAP28, ARHGAP31, ARHGEF10L,
ARHGEF15, ARHGEF6, ARHGEF7, ARMCX2, ARPC1A, ARRB1, ATL1, ATP11A, ATP2B4, ATP8A1, B2M, BAALC, BACE2, BAHCC1, BATF3, BCAM, BCL6B, BMF, BMP2K, BMX, BTG1, C12orf75, C14orf132, C1orf115, C1QTNF5,
CALCRL, CAMK2D, CAMKK2, CAPN2, CARD8, CASP2, CAV1, CAVIN2, CAVIN3, CCDC14, CCDC149, CCDC178, CCDC3, CCDC71L, CCDC88C, CCZ1B, CD109, CD34, CD47, CD82, CD93, CDC25B, CDCP1, CDH13, CDH5,
CDIN1, CETN2, CETP, CFI, CGNL1, CHRM2, CHST1, CHST15, CHST2, CKB, CLDN11, CLDN5, CLEC14A, CLEC1A, CLEC1B, CLIP2, CLIP3, CLU, COL12A1, COL17A1, COL18A1, COL5A3, CORIN, CPEB2, CPNE1,
CPNE5, CPT1C, CPXM1, CRABP2, CRACD, CRISPLD2, CRTAC1, CRYBG1, CSF2RB, CSPG4, CTAGE8, CTNNBIP1, CTSB, CXXC5, CYP27A1, CYTL1, CYYR1, DAB2IP, DBNDD2, DCC, DCHS1, DDR2, DECR1, DENND11, DENND3,
DEPP1, DIPK2B, DIRAS3, DISC1, DKK3, DLL4, DOT1L, DYRK2, DYRK3, DYSF, ECI2, EDNRA, EFNA1, EGFL7, EGFR, EHD3, EIF2B2, EMCN, EML1, EMP1, EMP2, ENO2, ENPP1, EPAS1, EPB41L5,
EPHA4, EPHB4, EREG, ERG, ESAM, ESM1, ETV1, EXOC3L1, EYA4, F11R, F2R, FABP5, FAM107A, FAM20C, FBXL7, FBXO17, FGD5, FGF5, FGFR1, FILIP1, FLT1, FLT4, FMN1, FMN2, FMNL3,
FOSL1, FOXF1, FOXK1, FOXL1, FOXP1, FRMD4B, FSD1, FST, FYN, FZD1, FZD7, GALNT6, GAS2L3, GBE1, GBP2, GBX2, GFOD2, GIMAP8, GJD3, GLI3, GLUL, GMPR, GNS, GPC1, GPC6,
GPIHBP1, GPM6B, GPR37, GPRIN1, GPRIN3, GPSM1, GRAMD1C, GRAP, GTF3A, GTF3C1, H1-0, H6PD, HAS2, HDAC5, HECW2, HEY1, HEYL, HID1, HIP1, HIPK2, HLA-A, HLA-B, HLA-DRB1, HLA-E, HOXA5,
HOXA9, HOXB3, HOXB5, HOXB6, HPCAL1, HRH2, HS3ST3B1, HTRA1, HYAL2, ICA1, ID1, ID2, IDH2, IGF2BP3, IGFBP2, IGFBP4, IL15RA, IL32, IL33, IL3RA, IL7R, INHBA, INKA2, INSIG1, IRAK2,
ITGA10, ITGA6, ITGA8, ITPR3, ITPRID2, JAG2, JAK1, JAK2, JAM2, JCAD, KALRN, KANK3, KAZN, KCNH8, KCNJ2, KCNMA1, KIAA0040, KIF21B, KIF2C, KITLG, KLHDC8B, L3MBTL3, LAMA4, LAMC1, LAPTM5,
LAYN, LCP2, LDB2, LGI2, LIMCH1, LIN7A, LMBR1, LMNA, LMO4, LOXL2, LPAR1, LPIN2, LRRC20, LRRC32, LRRC8C, LTBP1, LTBP4, LXN, LY6G5C, LYVE1, LZTS1, LZTS2, MALL, MAMDC2, MAN1A1,
MAP2K3, MAP3K20, MAP4K2, MAP4K4, MARCKSL1, MAST4, MB21D2, MBOAT7, MCAM, MCTP1, MDFIC, MEAK7, MED12, MEIS1, MEIS2, METAP1, METAP2, METTL9, MEX3A, MFGE8, MFHAS1, MFNG, MGAT4A, MINDY4, MLPH,
MMP16, MMRN1, MMRN2, MPP3, MRTFB, MSMO1, MTSS2, MTUS1, MUSK, MYLK, MYO10, MYO1D, MYO9B, N4BP3, NAMPT, NANOS3, NCK2, NCKAP5, NDUFA5, NEK3, NEO1, NETO2, NFYA, NIBAN1, NINL,
NIPSNAP2, NLGN2, NLRP1, NMT2, NNAT, NOTCH1, NOTCH3, NOTCH4, NOVA2, NPR1, NPRL3, NR1D2, NR5A2, NRK, NT5E, NTNG2, NTSR1, NUCB1, NUDT4, NUF2, OSBPL5, OSR1, PAG1, PALD1, PALM,
PAMR1, PAQR5, PCDH1, PCDH12, PCDH18, PCDH7, PCDHGB5, PCDHGB7, PCDHGC3, PDE2A, PDE4B, PDE5A, PDGFRB, PDPR, PECAM1, PGAP4, PGF, PHEX, PHLDA1, PHLPP1, PIK3C2B, PIK3CG, PIK3R3, PIM3, PIR,
PITPNC1, PKIG, PLAU, PLAUR, PLCB1, PLCG1, PLCG2, PLEKHG1, PLEKHG4, PLPP3, PLPPR1, PLPPR4, PLXNA4, PMAIP1, POPDC1, POPDC3, POU2F2, PPFIBP1, PPP1R15A, PPP1R16B, PPP3CB, PRCP, PRKAA2, PRKAR2B, PRKG1,
PRSS12, PRXL2A, PRXL2B, PSME2, PTGER2, PTN, PTPRD, PTPRQ, PXDN, PYGB, PZP, RAB3B, RAI1, RAI14, RALGAPA2, RALGDS, RAP1GAP2, RAPGEF1, RAPGEF2, RAPGEF3, RAPGEF4, RAPGEF5, RASA3, RASGRF2, RASSF2,
RCAN1, RCN1, REEP3, RELN, REPIN1, RFLNB, RGMB, RGS3, RGS5, RGS7BP, RHOB, RHOJ, RNASE1, RNF114, RNF144B, RNF152, RNF182, ROBO4, RPS6KA3, RPS6KA6, RTTN, S100A13, S1PR4, SAMD4B, SBF2,
SCARF1, SCHIP1, SCN9A, SCUBE3, SDC1, SDC2, SDCBP, SDHA, SEMA3A, SEMA3F, SEMA3G, SEMA5A, SEMA6B, SEMA7A, SERPINB6, SERPINB7, SFRP1, SFTPA2, SFTPD, SGIP1, SGSH, SH2B3, SH2D3C, SH3BP2, SH3RF3,
SHANK3, SHE, SHKBP1, SHROOM4, SIPA1L2, SIX1, SIX4, SKAP2, SLC14A1, SLC38A1, SLC4A8, SLCO2A1, SLFN5, SLITRK2, SLITRK5, SMOC1, SNAI2, SNN, SNRK, SNX33, SNX9, SOCS2, SOCS3, SORD, SOX11,
SOX18, SOX9, SPARCL1, SPATC1L, SPNS1, SPRY2, SPRY4, SRP9, STAB1, STC1, STEAP1, STK17A, STMN1, STMN3, STX3, SULF2, SULT1C4, SV2A, SVIL, SYNJ2, SYT1, SYT12, TACC2, TAL1, TAMALIN,
TBC1D30, TBC1D8, TBC1D9, TBCD, TBKBP1, TBX2, TBX3, TBX5, TEKT2, TENM3, TESK2, THSD7A, TIE1, TIMP3, TIPE1, TJP2, TMCC3, TMEFF2, TMEM108, TMEM132A, TMEM132B, TMEM235, TMEM255B, TMEM35A, TNFRSF10C,
TNFRSF19, TNFRSF1B, TNFRSF6B, TNFSF10, TNNC1, TOP1, TOX2, TP53BP1, TRHDE, TRIB1, TRNP1, TRPA1, TSPAN15, TSPAN18, TTC28, TTLL11, TUB, TULP3, TUSC3, UACA, UBE2E1, UBE2R2, USHBP1, VAMP5, VAMP8,
VASH1, VEGFC, VEZF1, VSIG10, WDR91, WFS1, WLS, WNT5A, WSCD1, XRRA1, YAP1, ZBED1, ZBTB39, ZEB1, ZEB2, ZMIZ1, ZNF367, ZNF521, ZNF532, ZNF664

Down-regulated or lower (632):
ABCA8 ACER3 ACSL1 ACTA2 ACTN1 ACTN4 ACTR3 ADAM10 ADAM12 ADAM19 ADAM9 ADAMTS12 ADAMTS15 ADAMTS6 ADARB1 ADCY7 ADCY8 ADGRE5 ADGRL4 AEBP1 AFAP1 AGFG1 AGPAT2 AGPS AHCY
AIFM2 AK4 ALCAM ALDH1A3 AMIGO2 ANGPTL4 ANKRD1 ANKRD44 ANKRD50 ANTXR1 ANXA1 ANXA5 ANXA6 AOPEP AP1S3 AP4E1 APBB2 APCDD1L ARF4 ARHGAP29 ARHGDIB ARHGEF26 ARHGEF3 ARSK ASAP2
ASL ASNS ATP13A2 ATP13A3 ATP2A3 ATP2C1 ATP6V1D B3GALT2 B4GALT1 BATF BCL2L13 BEX2 BGN BHLHE40 BICC1 BLTP3A BNC1 BPNT1 BZW1 C1D C1orf198 C3 C5orf46 CACNG8 CADM3
CALD1 CALHM5 CALR CALU CAP1 CAPRIN2 CAPZA1 CAPZB CARD11 CCDC68 CCDC80 CCDC85A CCNA1 CCNYL1 CCPG1 CCT3 CD200 CD274 CDC42SE1 CDH11 CDH2 CDH6 CDK14 CDK17 CECR2
CELSR1 CEMIP2 CENPN CERCAM CFH CLIC4 CLMN CLTA CNN1 CNN2 CNTNAP3C COBLL1 COL1A2 COL3A1 COL5A1 COL5A2 COL8A1 COL8A2 COLGALT1 COPG2 CORO2A CPA4 CPSF4L CRYZ CSGALNACT2
CSRP1 CTSZ CXADR CYBRD1 CYP26B1 CYP4V2 CYP7B1 CYRIB DAAM1 DAPK1 DDIT4 DEGS1 DESI2 DHRS3 DICER1 DLC1 DLG1 DMD DNAJB11 DNAJC10 DNAJC3 DNASE2 DNM1L DOCK5 DOK4
DOK7 DPP4 DPP9 DPYSL3 DRP2 DSC3 DSE EBF3 EDEM1 EDIL3 EDN1 EFEMP1 EFNB1 EHHADH EIF4A2 EIF4EBP2 ELOA ELOVL5 EMB ENAH ENC1 ENTPD7 EPDR1 EPHA2 EPHB6
EPS8 ERAP2 ERCC6 ERLEC1 ERO1A EVI5 EXT2 EZR F2RL1 FAAP100 FAH FAM120B FAM177A1 FAM3C FAT1 FBLIM1 FBLN5 FBN1 FBN2 FBXL13 FBXO32 FERMT2 FERRY3 FGF13 FHL2
FIBIN FKBP10 FKBP5 FLNB FMNL3 FNDC3B FOXN3 FRMD6 FRS2 FSTL1 FSTL3 FUT8 GABBR2 GABRE GADD45B GALC GALNT10 GALNT2 GATA4 GBP1 GCNT1 GDF6 GHITM GK5 GLIPR1
GLIPR2 GLMN GLRX GORASP2 GPAT2 GPR158 GPRC5B GRIK5 GRIN2D GSTM1 GSTT2B GUCY1A2 HAPLN1 HDLBP HEG1 HERPUD1 HHIP HIC1 HIPK1 HIVEP1 HOMER2 HOXD3 HSP90B1 HSPA5 HYOU1
ICAM1 IGFBP3 IGFBP7 IKBKE IKZF2 IMPA1 IPO5 IRS2 ITGA11 ITGA2 ITGA4 ITGAV ITGB1 ITGB5 ITGB8 ITSN1 KBTBD11 KCNK6 KCNT2 KCTD20 KDELR1 KEL KIF21A KIF26B KLHL4
KRT18 KRT7 KRT8 KRT81 KSR1 LAMA2 LANCL2 LARP4 LASP1 LATS2 LDHA LDLR LGR4 LIMA1 LIMS1 LITAF LMCD1 LMO7 LMTK2 LOC102724428 LOC102724560 LOC112694756 LOX LOXL3 LPCAT2
LPXN LRP10 LRP12 LRP5 LRRC59 LTBP3 LTC4S LUZP1 MAN2A1 MAOA MAP1LC3B MAP2K1 MAP4K3 MARCHF4 MATN2 MBOAT2 MBTPS2 MCC MCFD2 MDFI MEGF6 MEST METTL2A METTL2B MFAP2
MFAP5 MICA MICAL2 MICB MINDY2 MMP2 MN1 MOK MPZL1 MRC2 MRPL52 MSRB3 MTDH MXD1 MYADM MYH10 MYH13 MYH4 MYH9 MYL12A MYL12B MYL6 MYL9 MYO18B MYO1E
MYRF NANS NAV1 NBPF10 NCEH1 NCOR2 NEBL NEDD9 NEGR1 NEK7 NF2 NFIA NFIB NGF NHSL1 NIPA1 NIPAL1 NOTCH2 NOTCH2NLB NRBF2 NRCAM NSG1 NT5DC1 NUAK1 NXF3
NYNRIN OCIAD2 ORMDL3 OSBPL3 OSGIN2 OSTM1 OXA1L OXTR P2RX1 P4HA1 P4HA3 P4HB PABPC4 PACS1 PADI2 PALLD PAPPA PAPSS2 PAWR PCDH10 PCDH9 PCK2 PDE10A PDE12 PDGFC
PDGFRA PDIA3 PDLIM3 PDLIM5 PER1 PFKP PGK1 PGRMC2 PHKB PHLDB2 PICALM PIEZO2 PIK3C2A PIP4K2C PKP2 PLAT PLEK2 PLEKHA1 PLEKHA7 PLK2 PLOD2 PLP2 PLPP6 PLSCR3 PLSCR4
PLXDC2 PLXNA1 PLXNB2 PMP22 POFUT1 POGLUT1 POLD4 POLR3G POTEF PPIB PPP1R13L PPP1R3C PPP3CA PRAG1 PRICKLE1 PRRG1 PRSS23 PRUNE2 PSD4 PSMB2 PSMD13 PSMD2 PSTPIP2 PTGES2 PTGFRN
PTGS1 PTPN14 PTTG1IP PTX3 PVR RAC2 RAN RASSF8 RBMS1 RECK RESF1 RGS4 RHOBTB3 RHPN2 RNASEH2A RND3 RNF150 RORA RPL27A RPL4 RPL9 RPN1 RPS27A RPS6KA2 RSPRY1
RTCA RUNX1 RUSC2 S100A11 SCARB1 SEC14L2 SEC22B SEL1L SEL1L3 SELENOM SELENOS SELENOT SEMA3C SEMA3D SEPTIN6 SERPINE2 SERPINH1 SETD7 SF3B4 SGK1 SGMS2 SH2D4A SHC3 SIPA1L1 SIRAL2
SIRPA SKIL SLC19A2 SLC22A23 SLC25A21 SLC25A37 SLC26A2 SLC2A6 SLC38A1 SLC39A11 SLC3A2 SLC44A1 SLC46A3 SLC4A2 SLC5A2 SLC71A2 SLC7A1 SLC7A2 SLC7A5 SLIT3 SLTM SMAD7 SOX17 SP100 SP140L
SPARC SPECC1 SPOCK1 SPTBN1 SRFBP1 SRGN SSC5D SSR1 SSR3 ST14 ST6GAL2 STARD4 STAT3 STC2 STK38L STK39 STT3B STX17 STXBP6 SUGCT SULF1 SULT1B1 SULT1E1 SUSD6 SVEP1
SVIP SYNPO SYT8 TAGLN TANC2 TBX18 TBX20 TC2N TCEAL4 TENM2 TES TEX2 TFAP2A TFPI2 TFRC TGFB1 TGFB2 TGFBI TGM2 THNSL2 THSD4 TIAM1 TIPARP TLR4 TM9SF3
TMED2 TMEM106A TMEM156 TMEM164 TMEM165 TMEM171 TMEM178A TMEM50A TMEM87B TMPRSS4 TMTC1 TNFAIP6 TNIK TNK2 TNS1 TPBG TPM1 TRIM58 TRIO TSC22D3 TSPAN13 TSPAN14 TSPAN3 TTLL12 TUBA1C
TUFT1 TXNRD1 UAP1 UBASH3B UBE2H UBE2J1 UBXN10 UCK2 UGCG UGGT1 ULBP2 UNC13B UNC5B VCAN VDR VEPH1 VMP1 VOPP1 WDR1 WNT2B YES1 YIPF5 YWHAZ ZBTB16 ZBTB38
ZFHX4 ZNF175 ZNF185 ZNF609 ZNF641 ZXDB ZYX
